Organism: Homo sapiens
Source: Enrichr library LINCS L1000 Chem Pert
Set type: genes differentially expressed after treatment with a drug or compound
Resource: https://clue.io/

Up-regulated or higher (145):
- DGCR11 (DiGeorge syndrome critical region gene 11)
- AASS (aminoadipate-semialdehyde synthase)
- P2RY13 (purinergic receptor P2Y13)
- IL13RA1 (interleukin 13 receptor subunit alpha 1)
- CACNG5 (calcium voltage-gated channel auxiliary subunit gamma 5)
- MAPRE3 (microtubule associated protein RP/EB family member 3)
- ITGB3 (integrin subunit beta 3)
- TAFAZZIN (tafazzin, phospholipid-lysophospholipid transacylase)
- NR0B1 (nuclear receptor subfamily 0 group B member 1)
- SPAG7 (sperm associated antigen 7)
- EPOR (erythropoietin receptor)
- NR0B2 (nuclear receptor subfamily 0 group B member 2)
- ACSBG1 (acyl-CoA synthetase bubblegum family member 1)
- CCND1 (cyclin D1)
- OGFRL1 (opioid growth factor receptor like 1)
- CCND2 (cyclin D2)
- PLCE1 (phospholipase C epsilon 1)
- CALU (calumenin)
- CCDC25 (coiled-coil domain containing 25)
- PRCP (prolylcarboxypeptidase)
- DICER1 (dicer 1, ribonuclease III)
- HEMK1 (HemK methyltransferase 1, mitochondrial release factors N(5)-glutamine)
- RNF19B (ring finger protein 19B)
- AKT1 (AKT serine/threonine kinase 1)
- PRPF18 (pre-mRNA processing factor 18)
- MTERF3 (mitochondrial transcription termination factor 3)
- CAPN10 (calpain 10)
- CARMIL1 (capping protein regulator and myosin 1 linker 1)
- HOMER2 (homer scaffold protein 2)
- DSG2 (desmoglein 2)
- C11orf71 (chromosome 11 open reading frame 71)
- CCR9 (C-C motif chemokine receptor 9)
- ARHGAP33 (Rho GTPase activating protein 33)
- SLC5A6 (solute carrier family 5 member 6)
- CEP76 (centrosomal protein 76)
- ADAMTS7 (ADAM metallopeptidase with thrombospondin type 1 motif 7)
- ZNF148 (zinc finger protein 148)
- NR3C1 (nuclear receptor subfamily 3 group C member 1)
- APBA1 (amyloid beta precursor protein binding family A member 1)
- LAP3 (leucine aminopeptidase 3)
- UBQLN2 (ubiquilin 2)
- ADRA1A (adrenoceptor alpha 1A)
- CA4 (carbonic anhydrase 4)
- EDEM3 (ER degradation enhancing alpha-mannosidase like protein 3)
- ABR (ABR activator of RhoGEF and GTPase)
- ATXN2L (ataxin 2 like)
- CDC14B (cell division cycle 14B)
- GABRB3 (gamma-aminobutyric acid type A receptor subunit beta3)
- AMDHD2 (amidohydrolase domain containing 2)
- CHD8 (chromodomain helicase DNA binding protein 8)
- ATP2C1 (ATPase secretory pathway Ca2+ transporting 1)
- ABCA6 (ATP binding cassette subfamily A member 6)
- ADH5 (alcohol dehydrogenase 5 (class III), chi polypeptide)
- CDKN2D (cyclin dependent kinase inhibitor 2D)
- ARHGAP35 (Rho GTPase activating protein 35)
- NQO2 (N-ribosyldihydronicotinamide:quinone dehydrogenase 2)
- APOE (apolipoprotein E)
- CHRNA9 (cholinergic receptor nicotinic alpha 9 subunit)
- ARID1A (AT-rich interaction domain 1A)
- FBXL12 (F-box and leucine rich repeat protein 12)
- ATP5MJ (ATP synthase membrane subunit j)
- AFF1 (ALF transcription elongation factor 1)
- ARHGAP28 (Rho GTPase activating protein 28)
- ATP5F1D (ATP synthase F1 subunit delta)
- CACNG4 (calcium voltage-gated channel auxiliary subunit gamma 4)
- GLP2R (glucagon like peptide 2 receptor)
- HDAC6 (histone deacetylase 6)
- ADSL (adenylosuccinate lyase)
- ATP2B3 (ATPase plasma membrane Ca2+ transporting 3)
- ACAA2 (acetyl-CoA acyltransferase 2)
- IPO7 (importin 7)
- GTF2E2 (general transcription factor IIE subunit 2)
- ATP11A (ATPase phospholipid transporting 11A)
- TWF2 (twinfilin actin binding protein 2)
- ANKRA2 (ankyrin repeat family A member 2)
- AKT3 (AKT serine/threonine kinase 3)
- DTNB (dystrobrevin beta)
- AICDA (activation induced cytidine deaminase)
- AURKA (aurora kinase A)
- NOS3 (nitric oxide synthase 3)
- CMAS (cytidine monophosphate N-acetylneuraminic acid synthetase)
- EN1 (engrailed homeobox 1)
- PAGR1 (PAXIP1 associated glutamate rich protein 1)
- ENPP1 (ectonucleotide pyrophosphatase/phosphodiesterase 1)
- CLN8 (CLN8 transmembrane ER and ERGIC protein)
- CYP51A1 (cytochrome P450 family 51 subfamily A member 1)
- PODNL1 (podocan like 1)
- ALDH3A1 (aldehyde dehydrogenase 3 family member A1)
- REG1CP (regenerating family member 1 gamma, pseudogene)
- IGHM (immunoglobulin heavy constant mu)
- TMEM97 (transmembrane protein 97)
- HNF4G (hepatocyte nuclear factor 4 gamma)
- COPZ2 (coat protein complex I subunit zeta 2)
- KIF5C (kinesin family member 5C)
- BAP1 (BRCA1 associated deubiquitinase 1)
- GPR22 (G protein-coupled receptor 22)
- EPHA3 (EPH receptor A3)
- RGS10 (regulator of G protein signaling 10)
- FMO2 (flavin containing dimethylaniline monoxygenase 2)
- DMWD (DM1 locus, WD repeat containing)
- CPD (carboxypeptidase D)
- FOXC2 (forkhead box C2)
- ABCA5 (ATP binding cassette subfamily A member 5)
- CCDC59 (coiled-coil domain containing 59)
- AGRN (agrin)
- JPT2 (Jupiter microtubule associated homolog 2)
- EIF1AX (eukaryotic translation initiation factor 1A X-linked)
- FAIM (Fas apoptotic inhibitory molecule)
- MOG (myelin oligodendrocyte glycoprotein)
- PAX4 (paired box 4)
- IL27RA (interleukin 27 receptor subunit alpha)
- BCLAF1 (BCL2 associated transcription factor 1)
- ARHGAP22 (Rho GTPase activating protein 22)
- H4C4 (H4 clustered histone 4)
- CGREF1 (cell growth regulator with EF-hand domain 1)
- KCNAB1 (potassium voltage-gated channel subfamily A regulatory beta subunit 1)
- HNRNPAB (heterogeneous nuclear ribonucleoprotein A/B)
- GPR107 (G protein-coupled receptor 107)
- SUB1 (SUB1 regulator of transcription)
- PATJ (PATJ crumbs cell polarity complex component)
- ARSD (arylsulfatase D)
- ABCD3 (ATP binding cassette subfamily D member 3)
- UTP14A (UTP14A small subunit processome component)
- CLCNKB (chloride voltage-gated channel Kb)
- SMNDC1 (survival motor neuron domain containing 1)
- PTPRF (protein tyrosine phosphatase receptor type F)
- HEATR1 (HEAT repeat containing 1)
- REEP5 (receptor accessory protein 5)
- ARHGAP19 (Rho GTPase activating protein 19)
- ARID5B (AT-rich interaction domain 5B)
- IL16 (interleukin 16)
- SMYD3 (SET and MYND domain containing 3)
- HNRNPL (heterogeneous nuclear ribonucleoprotein L)
- UTP25 (UTP25 small subunit processome component)
- FGF5 (fibroblast growth factor 5)
- ALDH7A1 (aldehyde dehydrogenase 7 family member A1)
- BATF (basic leucine zipper ATF-like transcription factor)
- NABP1 (nucleic acid binding protein 1)
- LHX1 (LIM homeobox 1)
- AQP1 (aquaporin 1 (Colton blood group))
- CENPS (centromere protein S)
- ASPH (aspartate beta-hydroxylase)
- CCL25 (C-C motif chemokine ligand 25)
- PTK2B (protein tyrosine kinase 2 beta)
- AKR1B1 (aldo-keto reductase family 1 member B)

Down-regulated or lower (33):
- EXOC7 (exocyst complex component 7)
- ADA (adenosine deaminase)
- CHEK2 (checkpoint kinase 2)
- EGFR (epidermal growth factor receptor)
- CPSF1 (cleavage and polyadenylation specific factor 1)
- CTDSPL (CTD small phosphatase like)
- CUL9 (cullin 9)
- COBLL1 (cordon-bleu WH2 repeat protein like 1)
- NTRK2 (neurotrophic receptor tyrosine kinase 2)
- DDX19A (DEAD-box helicase 19A)
- TOMM34 (translocase of outer mitochondrial membrane 34)
- SLC35A1 (solute carrier family 35 member A1)
- KRAS (KRas proto-oncogene, GTPase)
- HMG20B (high mobility group 20B)
- ZNF821 (zinc finger protein 821)
- IDH2 (isocitrate dehydrogenase (NADP(+)) 2)
- JADE2 (jade family PHD finger 2)
- LMF2 (lipase maturation factor 2)
- GNAT1 (G protein subunit alpha transducin 1)
- ZZEF1 (zinc finger ZZ-type and EF-hand domain containing 1)
- DAAM2 (dishevelled associated activator of morphogenesis 2)
- CTDP1 (CTD phosphatase 1)
- NGRN (neugrin, neurite outgrowth associated)
- ANGPT2 (angiopoietin 2)
- ACTL6B (actin like 6B)
- ZSCAN16 (zinc finger and SCAN domain containing 16)
- ATP5MJ (ATP synthase membrane subunit j)
- CSGALNACT2 (chondroitin sulfate N-acetylgalactosaminyltransferase 2)
- HCN2 (hyperpolarization activated cyclic nucleotide gated potassium and sodium channel 2)
- ZYX (zyxin)
- WDTC1 (WD and tetratricopeptide repeats 1)
- CTDSP1 (CTD small phosphatase 1)
- LSR (lipolysis stimulated lipoprotein receptor)

Set: CPC004 A375 6H-nsc 663284-10.0
